Gene list: CREG1
Species: Homo sapiens
Database: Harmonizome dataset LINCS L1000 CMAP CRISPR Knockout Consensus Signatures
Description: cellular repressor of E1A-stimulated genes 1. The adenovirus E1A protein both activates and represses gene expression to promote cellular proliferation and inhibit differentiation. The protein encoded by this gene antagonizes transcriptional activation and cellular transformation by E1A. This protein shares limited sequence similarity with E1A and binds both the general transcription factor TBP and the tumor suppressor pRb in vitro. This gene may contribute to the transcriptional control of cell growth and differentiation. [provided by RefSeq, Jul 2008] (NCBI Entrez Gene Database, 8804)
Link: https://ncbi.nlm.nih.gov/gene/8804
Set type: gene perturbation
Association: gene-gene associations by differential expression of gene A following perturbation of gene B
Measurement: gene expression by L1000 assay

Increased expression (250):
LTF ALOX5AP S100A2 KRT14 KRT5 FST LCP1 AQP3 NFATC3 PLCB1 SORL1 TFPI2 DSP JCHAIN ALDH1A3 HTRA1 S100A7 PRAME CRELD2 SPRR1B SLC15A2 RGS4 CXCR4 PKP1 IL1RN
NUSAP1 MAPK9 SCEL DCK BIRC5 PLBD1 KRT6A JPT2 AKR7A2 NREP OLR1 ALOX5 GPR65 TADA2A FABP4 VTCN1 KRT17 KRT13 FABP5 RBM3 POLD2 CD48 SDHAF3 DMBT1 IGFBP4
MAD1L1 ENO1 ADAM10 HOXC10 MGAM SPRR1A IFITM2 RPL26L1 HMGB2 AUTS2 ODC1 CDK14 ALG8 ID4 EMX2 SPRR3 SERPINB2 SPRR2B CD52 SNX11 PI3 MRPL20 PITPNC1 H2AC8 S100A12
CLEC5A TKTL1 CDH1 CEACAM8 LARS1 NHP2 PSMF1 CCNA2 GNG11 POLR2D H2AZ1 QDPR RANBP1 GLIPR1 HS2ST1 FCGR2B LSP1 KLK10 TRMT5 MANSC1 NPR3 TUBB6 SUMO3 KRT16 GCA
PEG10 TSPAN12 MFAP2 SEH1L ELF3 AKAP7 RGS10 POMZP3 PSRC1 ELN ANPEP CST7 RNPS1 CMC2 KDELR2 LEPR CYFIP2 MAL TBCD SLCO4C1 GNAQ HMGN4 SLC4A4 RRS1 NME1
CADM1 AK4 ARMCX6 SRM PAK1 AAMDC PRSS21 STYXL1 FBXO3 COA3 DERA SNRPB MYL12B FGR ATP5MF SOSTDC1 CASD1 DNAJC15 MAPK1 PKM CD300A SKIC8 PTPN22 GALNT11 PFN1
SPOCK2 GLRX5 TMEM47 CDH6 NDP STK10 KRT19 MANEA SCD COLEC12 SNRNP25 DYNLT1 GLS E2F2 ATP5F1E PSPH FRAT2 GALNT1 COL1A2 FBXL5 SCN3A SPINK5 ACOX1 POLR2L AIMP1
CNTN1 MMP11 JPT1 ATP6V0E2 RGS1 FAM162A GINS2 OSBPL8 AURKA LSM4 SLC11A1 VDAC3 SKI DPP4 FMO1 PAK1IP1 LAMA4 RPS5 KLF9 FGFBP1 PTGER2 ESM1 ADISSP FKBP10 CD1E
DUSP22 HDDC2 FADD SPARC BET1 IFITM1 CLDN3 TPI1 DLGAP5 CRYL1 EXOSC4 NDUFS6 SLC3A1 RASIP1 AP2M1 TAGLN KRT24 PPP2R5C PTTG1 CREM PLEKHB1 PTPN13 CLDN10 CAMK1 ITGAE
PRUNE2 NUDCD3 YTHDF1 POLR2G NSF SNRK PCGF2 SPON1 IFNAR2 ASRGL1 GFOD3P MCM5 HS3ST1 UBE2L3 KRT6B AP1S2 PGGHG ZNF185 RFC2 ORC5 HSPB1 IMPA2 MTAP TNFRSF1B COMMD9

Decreased expression (250):
CREG1, CA2, AKR1B10, KYNU, SLC30A1, CLU, MATN2, CXCL10, AKR1C3, CFH, IER5, KRT81, TNS3, HHEX, ATF3, ADAMDEC1, MAF, FUCA1, AKR1C1, SCPEP1, PCDH9, SELENOP, REEP1, CEBPB, PIEZO2,
LRP4, ASS1, SLC38A1, PLPP2, EEF1A2, GPX2, F13A1, ENPP2, FADS3, TGFBI, OLFML2A, CXCL9, WEE1, C3, LUM, NPY1R, RFX5, SPRED2, IFI27, MTUS1, CHI3L1, INSR, AKR1C2, CES1, VLDLR,
AZGP1, NEAT1, EFHD1, INPP4B, SLC31A2, CXCL11, COL15A1, BMP4, GULP1, ENTPD4, CHST15, TRAF5, MIR22HG, GPNMB, TNFRSF10B, QPCT, CXCL13, NUPR1, AHNAK, AMIGO2, INAVA, L1CAM, DNM1L, NINJ1, SLC12A2,
NHS, FOXJ3, CYP26B1, RGS5, S100A10, FBXO21, WDTC1, SAMD4A, PSAP, CD44, CST3, GLUL, IRS1, CSRP2, PALLD, LEPROT, BAG3, BIK, ALDH1A1, RND3, DNAJC6, SPINK1, ABCG2, ADGRG2, NTRK2,
SMYD2, FXR1, ABHD3, VAMP8, ALDH3A1, CTSS, PHYH, CTSH, RELB, MAFG, SOD2, DUSP5, CD63, ZNF281, SERPINA1, DST, ADO, DDX42, CCL21, GBP2, ARHGAP29, CDKN1A, OAT, DRAM1, ALDH7A1,
ARL4A, EDN3, TIMP1, HSPB8, CSF2RB, HNRNPA1, OAS3, MAFB, BST2, FILIP1L, CAPN2, MYOF, MKNK2, ADAM28, SULT1C2, TG, DDX3X, CCL8, ELF1, CCL2, CAST, LPIN1, IRS2, TPBG, LGALS3,
FN1, PBXIP1, RNF128, SNAP25, MAPKAPK2, APOD, KRT8, NBPF10, PLA2G4C, SPINK2, FXYD6, PHLDA2, TAP1, ZC3H11A, P2RX4, SERPING1, VCL, RHOBTB3, ABCC2, AZIN1, DUSP4, SHC1, TFRC, BCL2L2, FADS1,
TMEM255A, TGFA, THOC2, OFD1, MELK, CAPG, HSD17B2, HACD3, LGALS4, FGF13, STMN2, HPGD, ANXA2, TSPAN8, SMARCA2, VAV3, PANX1, KRT7, TSPAN7, DNAJB2, PTPN3, ELP1, ANKRD10, FMOD, GLA,
HTATIP2, DDX21, HSD11B1, XK, CYB5R2, TNFSF10, LRRFIP1, XPO7, NCAM1, STK26, GPR161, DEPTOR, SLC24A3, SQSTM1, EPS8, ERVMER34-1, MYO1B, CPVL, ALOX15B, PCSK6, RASGRP3, AIM2, SEPTIN4, ZBTB43, GBP1,
GPC4, IFNGR1, NR0B1, FA2H, CALCOCO2, SULT1A1, ACADVL, CHN1, COL14A1, IARS2, TDO2, XAF1, TMEM59, CXCL2, LAMA3, MCM2, CTSA, PLXNA1, SSPN, CYFIP1, GAS6, HACD1, ARID4B, BTG1, ETS2
